BRD-K41895714_AS-605240_HCC515_24_h_1.11_um
Homo sapiens, Harmonizome dataset LINCS L1000 CMAP Signatures of Differentially Expressed Genes for Small Molecules

Set type: small molecule perturbation
Association: gene-small molecule associations by differential expression of gene following small molecule perturbation
Measurement: gene expression by L1000 assay

Increased expression (54):
GPX2, MYH11, TFF1, TIMM22, ACTG2, TTC39A, SNX11, HOPX, ABCA8, PIK3R3, KRT14, CDH1, ALDOC, RAB11FIP1, MYLK, 1060P11.3, KRT4, PCP4, SFTPC, KLHL21, SFTPB, AGR2, SCGB1A1, ME1, THSD7A,
TP63, UCP2, GSN, EDNRB, KLK11, ADH1B, AQP3, RAB40B, IFIT1, CXCL5, TOX3, APOD, RPS4Y1, MAOA, IKZF1, CEACAM5, FAM13A, CD9, AQP1, FMO2, CALB1, NEBL, DDX3Y, GATA2, LGALS3,
TSPAN8, SPARCL1, PPARG, SFTPA2

Decreased expression (44):
- FOSL1 (FOS like 1, AP-1 transcription factor subunit)
- FKBP14 (FKBP prolyl isomerase 14)
- CDC20 (cell division cycle 20)
- PHLDA2 (pleckstrin homology like domain family A member 2)
- SMYD2 (SET and MYND domain containing 2)
- CHST11 (carbohydrate sulfotransferase 11)
- MAGEA6 (MAGE family member A6)
- MYBL1 (MYB proto-oncogene like 1)
- KIF14 (kinesin family member 14)
- GREM1 (gremlin 1, DAN family BMP antagonist)
- DLEU1 (deleted in lymphocytic leukemia 1)
- APOB (apolipoprotein B)
- SERPINA1 (serpin family A member 1)
- TIMM9 (translocase of inner mitochondrial membrane 9)
- CXCL12 (C-X-C motif chemokine ligand 12)
- SLC25A37 (solute carrier family 25 member 37)
- CLEC11A (C-type lectin domain containing 11A)
- PHLDA1 (pleckstrin homology like domain family A member 1)
- CDC42EP3 (CDC42 effector protein 3)
- SERPINE2 (serpin family E member 2)
- ACTN1 (actinin alpha 1)
- HP (haptoglobin)
- TSPAN4 (tetraspanin 4)
- CDC42BPA (CDC42 binding protein kinase alpha)
- CHI3L1 (chitinase 3 like 1)
- VDR (vitamin D receptor)
- THBS1 (thrombospondin 1)
- G0S2 (G0/G1 switch 2)
- VCAN (versican)
- DUSP6 (dual specificity phosphatase 6)
- CHST15 (carbohydrate sulfotransferase 15)
- TCEAL9 (transcription elongation factor A like 9)
- MAGEA3 (MAGE family member A3)
- SULF1 (sulfatase 1)
- CDH11 (cadherin 11)
- HAPLN1 (hyaluronan and proteoglycan link protein 1)
- SCG5 (secretogranin V)
- TFRC (transferrin receptor)
- HBEGF (heparin binding EGF like growth factor)
- NT5E (5'-nucleotidase ecto)
- FZD10 (frizzled class receptor 10)
- DACT1 (dishevelled binding antagonist of beta catenin 1)
- IL6 (interleukin 6)
- KRT23 (keratin 23)
